# ATF6 KO MOUSE GSE35651 CREEDSID GENE 2662 DOWN

Organism: Mus musculus (genes given as human orthologs)
Source: ChEA3 benchmark signatures
Content: genes that go down after a single transcription factor is knocked out, knocked down or overexpressed (GEO study)

Genes (187):
A4GNT, AADAC, ABCA12, ACD, ACOX2, ACTL7A, ADAM18, ADGRG5, AFM, AGTR2, AMBP, ANKK1, ANKLE1, ARG2, ARHGEF39, ASPG, ASPM, ATF6, AURKC, AVP, AZGP1, B4GALNT4, BHMT, CATSPER4, CCDC18,
CCDC85A, CCNA1, CCNE2, CDKN3, CDO1, CDX2, CENPP, CENPW, CES5A, CFAP61, CHEK1, CHRNA4, CKAP2, CLDN2, CLVS2, CNTD1, COLEC10, CPN1, CTRC, DBP, DDX43, DEPDC1, DLX5, DMRTA1, DNAI3,
DPP10, DPYD, DSCC1, EDA2R, EFCAB11, EPHA6, ERICH5, ESCO2, F2, FABP1, FABP2, FADS6, FBP1, FRMD3, FUT9, FZD9, GAS5, GATA4, GHRHR, GPR156, GPR22, GREB1, GREB1L, GRIP1, GRIP2,
GYS2, HELLS, HES3, HES7, HKDC1, HMGCS2, HMMR, HS3ST4, HSD17B13, HSD3B2, HTR1D, HTR2C, IL12RB2, KCNE2, KCNH3, KIF11, KIF12, KIF18A, KIF20B, KISS1, KNL1, KRT75, LGR5, LILRA5, LRAT,
LRRIQ3, MAD2L1, MIA, MIS18BP1, MLXIPL, MMP7, MS4A5, MX1, MYL7, NAGS, NANOS3, NEIL3, NKPD1, NKX2-5, NOX1, NPC1L1, NR1D2, NR2E3, NRG4, NTS, NUSAP1, NXPE2, OTC, OVGP1, PADI6,
PAX7, PBK, PDZD7, PIMREG, PLA2G4C, PLET1, POF1B, POLQ, PRAP1, PRKG2, PRLR, PRSS58, PSCA, PSRC1, RAD51AP1, REG3G, RLN1, RNF151, RNF32, RPS6KA6, SCGB2B2, SCT, SDS, SERPINB11, SHCBP1,
SHH, SIX2, SLC12A2, SLC13A1, SLC22A6, SLC25A42, SLC27A2, SLC3A1, SLC47A1, SLC51A, SNHG5, SNTG1, SP5, SP7, SPTSSB, SSTR1, ST8SIA2, SULT1A1, SULT1D1P, TAS1R2, TAS1R3, TBX15, TCAP, TDO2, TEKT1,
TESMIN, TEX9, TFF2, TMED6, TMIGD1, TPD52L1, TTC21A, TTK, UBQLN3, URAD, VSIG2, WFDC5
